# BSPRY

Organism: Homo sapiens
Source: Harmonizome dataset CM4AI KOLF21J CRISPRi Gene Perturbation Atlas
Set type: gene perturbation
Association: gene-gene perturbation associations by differential expression of gene A following perturbation of gene B
Measurement: gene expression by RNA-seq

B-box and SPRY domain containing.  (NCBI Entrez Gene Database, 54836)

Increased expression (237):
GPR55, HES4, GJB1, PDE7B, APOA2, OLIG1, LILRB3, LILRB4, SCNN1G, SLC30A2, CA1, TMEM151B, MBLAC1, SLC26A9, SERPINA11, IGFL3, PLIN1, TNFRSF6B, PGAM2, TRIM15, ZEB2, PDIA2, PDYN, SLC39A5, F7,
LRRC10B, TMC2, ATP1A4, THSD1, RPEL1, AIPL1, ITIH2, CFAP53, SLC10A4, SLC10A6, ERAP2, BMP5, MPO, LCN12, SPP2, OR52B6, SMIM9, CLEC5A, KIF2B, GPR101, LBX2, B3GNT8, SLC37A2, ST8SIA4, CHRND,
COXFA4L2, SMIM40, HTD2, PHF24, LTB4R2, AANAT, TRPC7, FMO3, PKD2L1, TMPRSS6, ASB9, CAVIN4, MPIG6B, CIMIP7, EXOC1L, C17orf113, LOC122526780, ZNF593OS, GNG5B, H4C12, TEX55, CFAP206, SPDYE9, TSPAN1, TUBA4B,
HNF1A, RAET1E, SYCP2, PDILT, MS4A6E, SRL, GPR75, SIX3, HMGCLL1, TNFRSF13B, UCN, RAET1G, FAM3D, OR13H1, ALG10B, GTSF1, UTS2, C1QL2, OVOL3, HPR, ZSWIM2, IRF8, IZUMO1, USP29, ISLR,
OR9Q1, PCDHGB4, NACAD, CRHBP, ZSCAN4, RBMXL3, SLC13A1, THTPA, KRT17, PRSS38, CYP2B6, TMPPE, MAPK11, OR1B1, ANKRD62, A3GALT2, PSG8, PENK, TH, NANOGNB, DIAPH3, CCDC27, P2RX2, SHROOM2, ENTPD3,
EVPLL, VWA3A, IL1A, TRIM55, HUS1B, LRRC15, GLOD5, TEX12, GOLGA6C, FBXO47, TDRD10, FBXO40, CPA2, LOXHD1, PPP1R3G, GCNT3, IL33, FRMPD2, TMEM156, PTPN7, GOLGA8R, LRRC31, LRRC38, ADTRP, VWC2L,
PODN, GPT, NRSN1, HIGD1C, PCDH12, DCST1, NRGN, ITGAM, GRAP2, ROM1, ADAM12, PAXIP1, XRCC4, CXorf58, CCDC70, LAMP5, ACKR2, PLGLB1, NMBR, RTN4RL1, TET2, DUSP2, GNG7, CEP164, GDPD3,
CD38, MMP20, VCX, TBCK, CENPC, PTBP3, SLC41A1, PSMD3, HCRTR2, RIBC1, SHISA3, ZFPM2, MAX, UNC13B, MAPK14, CHST9, POLB, MAP3K8, GOSR1, SNAPC2, DKC1, GLIPR1, F2RL1, PPP1R11, SNAPC4,
LAD1, ZNF749, IFFO2, PPP4R3B, C5orf63, ATP6V0A4, PDE5A, SLC30A5, AGAP5, ZNF711, MYBPC2, ZNF813, TMX4, KSR1, ACOT2, SELENOW, IAH1, NBPF14, TRERF1, CROT, FASTKD2, SNTG2, MCM10, ZNF442, KATNBL1,
VAMP7, BCL7C, AKR1C3, ZNF823, ABHD12, FBXL15, WDR12, STX7, SLC61A1, UROS, ASNSD1, MFSD2A

Decreased expression (104):
- TMEM88 (transmembrane protein 88)
- RFPL3 (ret finger protein like 3)
- CHRFAM7A (CHRNA7 (exons 5-10) and FAM7A (exons A-E) fusion)
- TRIM77 (tripartite motif containing 77)
- TNFSF13 (TNF superfamily member 13)
- SFXN3 (sideroflexin 3)
- ADAM33 (ADAM metallopeptidase domain 33)
- FIGNL2 (fidgetin like 2)
- SMAD7 (SMAD family member 7)
- TRPV2 (transient receptor potential cation channel subfamily V member 2)
- ECM1 (extracellular matrix protein 1)
- PITX3 (paired like homeodomain 3)
- FAM161B (FAM161 centrosomal protein B)
- TMEM121 (transmembrane protein 121)
- TGM2 (transglutaminase 2)
- FRMPD4 (FERM and PDZ domain containing 4)
- LEP (leptin)
- NWD1 (NACHT and WD repeat domain containing 1)
- SLC30A10 (solute carrier family 30 member 10)
- ADIRF (adipogenesis regulatory factor)
- CXorf65 (chromosome X open reading frame 65)
- DCAF4L1 (DDB1 and CUL4 associated factor 4 like 1)
- C1orf162 (chromosome 1 open reading frame 162)
- BLNK (B cell linker)
- NAT2 (N-acetyltransferase 2)
- C2orf72 (chromosome 2 open reading frame 72)
- SERPINB4 (serpin family B member 4)
- NFIX (nuclear factor I X)
- GPAT3 (glycerol-3-phosphate acyltransferase 3)
- TAPBPL (TAP binding protein like)
- PCDHB10 (protocadherin beta 10)
- SBK2 (SH3 domain binding kinase family member 2)
- MAT1A (methionine adenosyltransferase 1A)
- CAPN11 (calpain 11)
- CMKLR1 (chemerin chemokine-like receptor 1)
- KLK4 (kallikrein related peptidase 4)
- IRF2-DT (IRF2 divergent transcript)
- TSGA13 (testis specific 13)
- IGFL4 (IGF like family member 4)
- NPR1 (natriuretic peptide receptor 1)
- UFSP2 (UFM1 specific peptidase 2)
- PYY (peptide YY)
- CHN2 (chimerin 2)
- EPB41L4B (erythrocyte membrane protein band 4.1 like 4B)
- ADORA1 (adenosine A1 receptor)
- CPM (carboxypeptidase M)
- CAPN6 (calpain 6)
- CLK1 (CDC like kinase 1)
- TMEM131L (transmembrane 131 like)
- SPIN4 (spindlin family member 4)
- TMEM62 (transmembrane protein 62)
- SMAP2 (small ArfGAP2)
- LIPI (lipase I)
- XKR8 (XK related 8)
- RHNO1 (RAD9-HUS1-RAD1 interacting nuclear orphan 1)
- NRG2 (neuregulin 2)
- B3GALT5 (beta-1,3-galactosyltransferase 5)
- MAP1LC3B2 (microtubule associated protein 1 light chain 3 beta 2)
- ACTN3 (actinin alpha 3)
- PIK3R2 (phosphoinositide-3-kinase regulatory subunit 2)
- SLC22A5 (solute carrier family 22 member 5)
- DLGAP5 (DLG associated protein 5)
- CEMIP2 (cell migration inducing hyaluronidase 2)
- COPS8 (COP9 signalosome subunit 8)
- MED13 (mediator complex subunit 13)
- PHF19 (PHD finger protein 19)
- SMARCD3 (SWI/SNF related BAF chromatin remodeling complex subunit D3)
- ARL14EP (ARF like GTPase 14 effector protein)
- HMGN1 (high mobility group nucleosome binding domain 1)
- TRPT1 (tRNA phosphotransferase 1)
- IPCEF1 (interaction protein for cytohesin exchange factors 1)
- EFNA3 (ephrin A3)
- CDK2AP1 (cyclin dependent kinase 2 associated protein 1)
- STX1B (syntaxin 1B)
- PLAU (plasminogen activator, urokinase)
- PCNP (PEST proteolytic signal containing nuclear protein)
- GDAP2 (ganglioside induced differentiation associated protein 2)
- CDX4 (caudal type homeobox 4)
- IDH3A (isocitrate dehydrogenase (NAD(+)) 3 catalytic subunit alpha)
- NBPF10 (NBPF member 10)
- BMP1 (bone morphogenetic protein 1)
- ELAVL2 (ELAV like RNA binding protein 2)
- COG2 (component of oligomeric golgi complex 2)
- SMIM24 (small integral membrane protein 24)
- PPCS (phosphopantothenoylcysteine synthetase)
- RND1 (Rho family GTPase 1)
- LCOR (ligand dependent nuclear receptor corepressor)
- SMARCB1 (SWI/SNF related BAF chromatin remodeling complex subunit B1)
- TP73 (tumor protein p73)
- TNS2 (tensin 2)
- EBF2 (EBF transcription factor 2)
- RSRP1 (arginine and serine rich protein 1)
- ANKUB1 (ankyrin repeat and ubiquitin domain containing 1)
- ABL1 (ABL proto-oncogene 1, non-receptor tyrosine kinase)
- H4C5 (H4 clustered histone 5)
- PMP22 (peripheral myelin protein 22)
- TMEM221 (transmembrane protein 221)
- MINPP1 (multiple inositol-polyphosphate phosphatase 1)
- SELENOO (selenoprotein O)
- MAML1 (mastermind like transcriptional coactivator 1)
- ZNF345 (zinc finger protein 345)
- CMTR2 (cap methyltransferase 2)
- MARCHF8 (membrane associated ring-CH-type finger 8)
- C2CD2 (C2 calcium dependent domain containing 2)
